Organism: Homo sapiens
Source: Enrichr library LINCS L1000 Chem Pert
Set type: genes differentially expressed after treatment with a drug or compound
Resource: https://clue.io/

Up-regulated or higher (39):
AMACR, BEX1, BEX3, C4BPA, CA1, CADM1, COL4A5, CPA3, CXCR4, DDX3Y, EIF1AY, EPCAM, EPHB2, FNBP1, GOLGA8B, GPR137B, HPGD, HSPA2, IFI27, KDM4B, LOC100272216, MAP7, MBP, MLPH, N4BP2L2,
NOTCH2NLA, PLAGL1, RASSF2, REG1A, RPS6KA2, RUNX3, SCD, SEL1L3, SPATA20, TCEAL9, TENT5A, TFF3, TIAM1, ZMIZ1

Down-regulated or lower (72):
- ADM (adrenomedullin)
- ANXA1 (annexin A1)
- ASPM (assembly factor for spindle microtubules)
- ATAD2 (ATPase family AAA domain containing 2)
- BIRC5 (baculoviral IAP repeat containing 5)
- CCNA2 (cyclin A2)
- CD74 (CD74 molecule)
- CDC45 (cell division cycle 45)
- CDK1 (cyclin dependent kinase 1)
- CDKN3 (cyclin dependent kinase inhibitor 3)
- CENPA (centromere protein A)
- CENPE (centromere protein E)
- CHST2 (carbohydrate sulfotransferase 2)
- CKS1B (CDC28 protein kinase regulatory subunit 1B)
- CSRP2 (cysteine and glycine rich protein 2)
- CXCL12 (C-X-C motif chemokine ligand 12)
- DKK1 (dickkopf Wnt signaling pathway inhibitor 1)
- DLGAP5 (DLG associated protein 5)
- DSP (desmoplakin)
- FANCI (FA complementation group I)
- FGF13 (fibroblast growth factor 13)
- FGFBP1 (fibroblast growth factor binding protein 1)
- H4C3 (H4 clustered histone 3)
- HLA-DQA1 (major histocompatibility complex, class II, DQ alpha 1)
- HLA-DQB1 (major histocompatibility complex, class II, DQ beta 1)
- HMGB2 (high mobility group box 2)
- IGFBP5 (insulin like growth factor binding protein 5)
- KIF20A (kinesin family member 20A)
- KRT14 (keratin 14)
- KRT15 (keratin 15)
- KRT16 (keratin 16)
- KRT17 (keratin 17)
- KRT4 (keratin 4)
- KRT5 (keratin 5)
- KRT6A (keratin 6A)
- KRT6B (keratin 6B)
- LPAR6 (lysophosphatidic acid receptor 6)
- MCM10 (minichromosome maintenance 10 replication initiation factor)
- MGP (matrix Gla protein)
- MSMB (microseminoprotein beta)
- NCAPG (non-SMC condensin I complex subunit G)
- NDC80 (NDC80 kinetochore complex component)
- NEK2 (NIMA related kinase 2)
- NIBAN1 (niban apoptosis regulator 1)
- NQO1 (NAD(P)H quinone dehydrogenase 1)
- ODC1 (ornithine decarboxylase 1)
- PDE4B (phosphodiesterase 4B)
- PHLDA1 (pleckstrin homology like domain family A member 1)
- PI3 (peptidase inhibitor 3)
- PKP1 (plakophilin 1)
- PLK1 (polo like kinase 1)
- RANBP1 (RAN binding protein 1)
- RND3 (Rho family GTPase 3)
- ROBO1 (roundabout guidance receptor 1)
- RRM2 (ribonucleotide reductase regulatory subunit M2)
- S100A8 (S100 calcium binding protein A8)
- S100P (S100 calcium binding protein P)
- SDC2 (syndecan 2)
- SERPINA3 (serpin family A member 3)
- SFN (stratifin)
- SPRR1B (small proline rich protein 1B)
- STOM (stomatin)
- SULF1 (sulfatase 1)
- TF (transferrin)
- THAP11 (THAP domain containing 11)
- TOP2A (DNA topoisomerase II alpha)
- TRIM29 (tripartite motif containing 29)
- TUBB2A (tubulin beta 2A class IIa)
- TYMS (thymidylate synthetase)
- UBE2C (ubiquitin conjugating enzyme E2 C)
- WASHC4 (WASH complex subunit 4)
- YKT6 (YKT6 vesicular SNARE protein)

Set: LJP006 LNCAP 24H-MK-2206-0.04
